# TAT

Organism: Homo sapiens
Source: Harmonizome dataset CM4AI KOLF21J CRISPRi Gene Perturbation Atlas
Set type: gene perturbation
Association: gene-gene perturbation associations by differential expression of gene A following perturbation of gene B
Measurement: gene expression by RNA-seq

tyrosine aminotransferase. This nuclear gene encodes a mitochondrial protein tyrosine aminotransferase which is present in the liver and catalyzes the conversion of L-tyrosine into p-hydroxyphenylpyruvate. Mutations in this gene cause tyrosinemia (type II, Richner-Hanhart syndrome), a disorder accompanied by major skin and corneal lesions, with possible mental retardation. A regulator gene for tyrosine aminotransferase is X-linked. [provided by RefSeq, Jul 2008] (NCBI Entrez Gene Database, 6898)

Increased expression (231):
ASCL3 SLC22A8 CALR3 CXCL16 TMEM233 MAMLD1 BPIFB4 BAIAP3 BTC CTF1 PCDHGB7 SLC16A6 C3orf22 POTEJ HHIPL2 B3GNT8 TAS2R19 IL33 TMPRSS6 SIGLEC15 MDFIC2 DLX3 ELFN2 TMEM270 ZNF441
ZNF467 CRH OCM2 SMIM35 ANKRD34A SLC6A2 SSTR5 GABRA6 FETUB AKAIN1 PDYN KCNJ4 SKOR2 MYBPC3 ERN2 NCF1 HORMAD2 PAX8 SMIM45 TMA7B SPDEF NR2F2 PRSS27 FGF7 OR6J1
ARHGEF25 HES2 PNMA6F PLN SPACA1 MRC1 MPO LOC122526780 ATOH1 TMEM82 CPB2 CPB1 ANXA2R CRB1 TRPC7 RUNX3 SH3TC2 GZMM GDF10 ZNF575 HAPLN2 CACNA1S ZIC4 PIWIL3 UNC93A
CXCL13 PKD2L1 LMNTD1 TAS2R60 XKR3 LOC124909439 BEND2 HNF1A OTOF CD79A ERVFRD-1 HPCAL4 DUXA XAF1 ALOX15 SERPINA11 OR52A5 TXNDC2 CCN6 CHRND DEPP1 NXPE4 CFAP65 CLDN2 PCDHA3
OR2A5 FPR3 SIX6 SLC6A1 DEUP1 MBOAT4 JSRP1 SPATA3 PAGE4 CLEC4C APBB2 FIBIN CGB7 PCDHGA7 P2RY13 LHX2 GLOD5 CLRN1 FBXO39 LRRIQ3 GLYATL3 RSAD2 RFPL1 CNTF CT55
EFCAB3 S100A14 TEKT1 CHI3L1 IP6K3 GPR68 HSD11B1 MNDA NAT2 PCDHAC2 DDI1 ADCY4 GOLGA8O VAV1 CDH17 B4GALNT2 RGCC THBD P2RX1 SLC13A5 SPEF1 ITGB3 MZB1 NT5DC4 SCNN1D
LY6G6C SMYD1 ANKRD62 FIGLA ZNF396 MLC1 ANGPTL3 NKPD1 RUFY4 ECM1 TBC1D28 C4BPA SPRN OR52I2 NGB PITX3 ASCL2 NLRP4 FCN1 PADI1 PF4V1 SPDYE2B STAR BGN RPH3A
FCGR2A ARHGEF15 SGMS2 TRPC6 RANGAP1 ZNF454 UBL3 ACTR1B CGREF1 TLE4 CPLX2 POMGNT1 KCNH4 MBTPS1 NCKAP5L ADPRH IL21R FNDC1 LGALS9 CMKLR1 KCNK15 HRK CLSTN2 ZDHHC7 PHYHIPL
CFDP1 DCTN1 ZKSCAN2 HERC4 TMEM266 CYFIP2 BMP4 PGAP1 UBOX5 BTBD2 ARIH1 PRCP MAPKAP1 BCAS4 CNPPD1 SLC24A2 ENC1 PLPP3 SARS1 ATG16L1 SEPTIN7 GTF2B PHTF1 MCL1 NODAL
GABRE KHNYN KBTBD2 TRABD TBCK YIPF1

Decreased expression (107):
HSH2D TRMT10B CACNA1F FLI1 CRACD LRRC3B ENO3 MYO3B PRB2 MMP19 CDCP2 LPA UPK3B TXLNB IGFL4 GLRA3 OR2A42 ADTRP UCP3 TRIM73 GNAT2 ZBTB37 KCNIP3 C1QTNF7 CCDC177
GOLGA6L7 LRRC19 PDF VWA7 BPIFB1 HSPA1L MYPN RSPH1 GLT6D1 SHC4 SPDYE16 FAM131C POU5F1 ASNS PTPRR ZNF688 NPEPPS GDPGP1 FOXI3 NPY TOMM70 NSD1 RAB8B RNF166 YES1
NOC3L SLC2A10 INO80B PELI3 ARHGAP11B ADAMTS1 RBM18 TTPAL UBALD1 EGLN2 CDK18 CCDC93 WDR20 GPR137B ACTN1 TRIM32 CBL C4orf33 FAM114A2 MED8 FAM3B NHLRC2 TOMM40L TUBG1 FAF2
PCGF2 CCBE1 RPL24 ARHGAP17 TAFA4 AKR1D1 ELOVL5 NBEAL2 ZNF70 TRAPPC1 ELK4 DGAT1 FAM13B ZNF500 KMT2D ELP5 MAP6D1 SEC11A TAF1B DYNC2I2 OTUD5 ZNF776 PARP11 COL5A3 JDP2
ASAP2 ETV1 SPDYA TMEM237 ERMP1 H1-4 LYRM7
